# K562 RUCAPARIB 10UM 24H

Organism: Homo sapiens
Source: Enrichr library Sciplex Drug Perturbation Signatures 2025
Set type: genes differentially expressed after treatment with a drug or compound
Resource: https://jaspar.elixir.no/

Up-regulated or higher (498):
USP25, MTHFD1, NDRG3, RBBP5, SNRNP70, SMG7, NDUFV2, ARHGEF12, GALNT15, PHPT1, ATP5F1C, PPP2R5C, NUP155, TMEM135, UPF2, OXCT1, TNFRSF1B, MTDH, CRTC3, ANKRD36C, TUSC3, SND1, TNPO1, BRD4, CLIC1,
DCAF7, PARD3B, RPL29, DEAF1, NAA50, NPLOC4, DHRS7B, GNG5, SLCO2B1, TXNRD1, NOP2, RAD18, USP32, RAI14, SRP54, MFHAS1, PPIB, MYO18B, UQCC1, RPS12, TRA2B, GEMIN5, KIAA1328, ACER3, UTP20,
SMYD4, TRAPPC9, CEP57L1, NSRP1, SOS1, PLEC, PDIA6, SPPL2B, TRAP1, ZFAND3, ITPA, DLG1, ATP1A4, MYO9A, SACK1A, IMMP2L, USP6NL, HINT1, ADAM10, CALU, CHD9, HPS4, VIM, HNRNPLL, RARS2,
PPHLN1, ADNP, LMNA, CA8, GCN1, HSPG2, SIRAL2, STK24, HNRNPA2B1, PLAGL1, NT5DC3, AP2M1, ATAD5, B3GALNT2, DNM1L, WDR45, SYMPK, RPL3, ALDH1A2, ATP6V0A1, CLYBL, HSPA9, ESD, SQLE, CDKAL1,
TMEM184C, REPS1, AK1, LMO2, NUP153, MRTFA, SLC2A3, ACTR2, FAM120B, MARCHF3, LAMP1, NOP14, ACAP2, ST3GAL3, TRMT61B, YARS1, CPED1, SMG1, MFSD2B, ICE1, WNT5B, RAB7A, CORO1C, RNF111, FLVCR1,
IRAK1, COX4I1, RFC2, INTS9, NUCKS1, CCT4, ENSA, HSDL2, PPIG, ENO1, TOX4, ATP5F1B, TFRC, PTPN2, RAB40C, FOXJ3, ZCCHC7, PFN1, HBG2, AFG3L2, COX8A, CDH12, SPG7, MAGT1, SH3BP5,
DENND1A, TMED9, MFSD12, FBXL13, MDC1, HEPH, ATP7A, PSMB1, BBLN, UQCRQ, CBFB, TIMP1, CD81, MAN1A1, LAPTM5, RTN3, RPL27A, TRNT1, RANBP2, CARD11, SPAG9, EIF3B, PPP6R1, CDC42BPA, GSTK1,
PDIA3, NUCB1, PABPC1, EXOC4, HSD17B11, RAB27A, TASOR2, GATAD2A, P4HB, COX6A1, BCKDHB, HMMR, EPC1, CENPK, EIF3L, PHF3, VPS72, SMG5, ATP2A2, THEM4, RBPJ, PHIP, RBM23, RIPOR3, AOPEP,
TNFRSF1A, VRK1, ZGRF1, WDR62, SPPL2A, TMEM41A, COLGALT1, MIER1, SERINC3, USP4, TMEM245, NMU, RABEP1, MCM6, TBC1D5, ZRANB3, KIF23, DIAPH1, NADK, IGF2BP3, GNPAT, LARP1, RAP1B, GCLC, ZDHHC14,
ZMYND8, SENP1, WWOX, E2F3, XRCC6, NUDCD3, URB1, CSTPP1, FOXRED2, RPL37A, FAM178B, PLCL1, TRPM7, BMPR2, POLE, SRPK1, BLMH, MTHFD1L, NAA25, CCNI, RSF1, NSD2, TYW1, RPS18, SWI5,
RAB35, ARL15, VMP1, ST8SIA6, RAB10, BLVRB, SUZ12, PUS7, ANLN, FXR1, PRPF40A, NFE2L2, TAF15, SLC30A5, UBAP2, PTPRS, HDAC3, SLC38A2, RSL1D1, KCNQ5, PKN1, TAPBP, PLOD1, SCAMP3, RPL7L1,
ADAM17, DDOST, PEAK1, RBM28, HNRNPC, SAMD4A, BCL2L1, ISG20L2, ZMYM4, PIAS1, CD151, MAP3K14, BRCA1, PRKCB, TRIM56, KDELR1, TNIK, HIP1, KAT6B, IARS2, DARS2, CUL3, NCOA3, RPSA, ACYP2,
VPS53, EIF2AK1, RHOBTB3, RPL7A, CLSPN, HLCS, VPS41, NCAM2, RPL15, FKBP3, MTRR, ESYT1, CAVIN1, FKBP5, PCDHB16, KRT19, LGALS8, WASL, EPB41, KIAA0232, LIN28B, ANAPC1, SCD, ARL6IP1, PHLPP1,
HBS1L, IGF1, RAB3GAP2, CEPT1, FBXL19, N4BP2L2, SLC7A11, TFR2, EIF3K, NOL8, SPG11, GPCPD1, ERMP1, DARS1, RPL10A, RPN2, DGCR8, ORAI2, PCGF6, SLC20A1, FRS2, FUCA2, RHOH, PRIM2, POLR3A,
DST, TANGO2, KEAP1, H3-3B, USP28, ACTR3B, LONP1, USP20, KRT8, PPP1R9B, NDUFS5, RNF213, YWHAE, SDCCAG8, SLC35E1, WDHD1, DDX50, SYNGAP1, CEP250, SLC2A1, CDC5L, ACBD6, FAM222B, MUSK, VWA8,
MSMO1, PMS1, FANCI, SH2B3, FANCD2, UTP4, NLRP1, IARS1, MACO1, PIK3C3, PDPK1, RTN4, PHYKPL, SPATA7, TRRAP, IQGAP1, ARHGAP12, CELSR2, BRWD1, GLG1, FXYD5, RBBP6, GAB2, TASP1, CALR,
GATAD2B, SSH2, PHGDH, GSTCD, SETX, AAGAB, PTGES3, BICD2, ABHD18, ZNF207, ZNF106, SPTBN1, NELFCD, MYO3B, TENT4A, GLO1, TMEM131, RPTOR, SESN2, TNRC6A, XPO5, NONO, TRIM24, XRRA1, PFKFB4,
ACTN4, TIMELESS, SLC38A10, CHFR, B2M, LNPEP, HIPK2, SAMSN1, HMGA1, LRRC59, MARCHF6, SIK2, PKM, GAPDH, ABCC1, SEMA4B, TLK1, STAU1, DIP2A, MPHOSPH9, PRKCI, ARMH3, ANKRD26, SET, ZNF148,
CEP350, LRRC8B, RNASET2, HBG1, AP1G1, RHAG, POU2F1, TSPAN14, RPS21, RAD51B, SORT1, PUM2, NSD3, PKN2, MECP2, PPFIA1, SMC6, BICD1, VSTM4, CREB1, DNAJC7, CANX, AKAP1, TPCN1, POTEF,
N4BP1, ZNF398, GNAS, KLF16, DENND5A, CNPY2, CDC42SE1, ARB2A, BCAP29, GANAB, MGAT5, SNX29, COX7C, RAB11FIP1, USP8, PCMT1, CHCHD2, CELF1, ACSL3, EMP3, PTH2R, DOCK2, SEC31A

Down-regulated or lower (499):
H3C4, KLHDC10, PHACTR4, PDCD10, KRI1, PTPRC, UBE3D, AGO3, ETNK1, GAK, SYNCRIP, PLCD1, MACF1, FNDC3B, NLN, XPR1, GSK3B, NALF1, SLC9A1, NFATC3, LRRFIP2, DCAF10, PDXK, TFG, SCARB1,
EZH2, ARFGEF2, DOCK7, PPARGC1B, FAF2, KAZN, ZBTB38, TTC28, USP15, DYNC1H1, FAM177A1, SLTM, WDR44, CLINT1, DDX46, MSI2, TNRC6B, SYNJ2, ANKRD27, CDCP1, DIP2B, TBL1X, HS2ST1, ZNF367, CFAP251,
FOXP1, TAOK3, TBC1D14, YME1L1, TJP1, PRKDC, ANTXR2, IL17RA, RNF157, TSPAN5, ANKRD17, DCAF5, ATG5, RPS6KA5, GALNT2, EIF2B3, SLC6A6, MSN, NAV1, CDC27, MCAM, CHD1, NEDD4L, SSBP3, ITCH,
RPS13, MED27, CBFA2T2, NDUFAF2, MAP3K3, CNOT4, TBC1D31, FDFT1, SMARCC1, KIFC3, YTHDF3, ADCY7, MBTD1, EFTUD2, SAFB, NR6A1, PAXBP1, PCCA, INTS4, KDM5B, RPS11, PSMA1, PSMA5, H2AC6, PMEPA1,
CEMIP2, MACC1, CYTH3, GTF2F2, CCDC57, RRBP1, NUP98, UBA6, MED13L, NFXL1, TGFB1, MPZL1, ZFPM2, GPATCH8, NEK1, PIP4K2A, HSPA5, PLD3, BAZ1A, PNPT1, ABL2, GFOD1, FGD6, SFTPA2, MROH1,
PRKAA1, NBAS, SMARCA4, EIF4B, TAF4B, CSNK1G1, PCDH9, NCOR1, MYH10, MCPH1, TM9SF3, HNRNPL, LTBP1, RAPGEF2, PHKB, UCHL5, SMYD3, ZCCHC10, H2BC8, RHEB, MEIS2, PDE3B, CKAP5, ZNF611, ELOVL6,
TMEM63A, FANCL, DCAF6, KMT2A, FAM13A, FOXO3, FNDC3A, DSCAM, TCF3, CAMKMT, YJU2B, PTPRA, FOXK1, NFX1, KMT2C, OTUD7B, CLIP1, ATG7, ORC5, UBE2K, ITFG1, CSPP1, GTF2I, BAZ2A, CTBP2,
CHCHD10, IPO9, MYO1D, NPEPPS, AAK1, ZNF770, TAX1BP1, SKI, FYCO1, GNAQ, PIP4K2B, HSP90AA1, GSE1, TBC1D32, POLA1, ZMYM2, MAP4K4, NLK, DOCK11, RABEPK, ERC1, KIDINS220, TNPO3, MFN2, NCOA1,
BDP1, CEP290, SGMS1, ELP2, ADGRV1, SHPRH, RPRD2, RASA2, PLEKHA5, RPS19, DSTYK, NAP1L4, LIMS1, CFAP20DC, NUDC, CD46, TOP2A, CLASP2, DOCK9, RPL28, RSRC1, NCOA2, CFH, FDPS, FGF13,
TET1, SCFD2, SEPTIN9, EIF1AX, CPSF6, FHIT, SQSTM1, DLGAP3, GMPR, XRN2, LMTK2, TFF1, ATP2A3, PKP4, DDX42, MVD, BCR, CHPT1, TMEM120B, CXXC5, MAPK14, LARS1, RNPS1, CCNB1IP1, CDCA2,
MPP2, OLA1, LAMP2, DTNBP1, GPC5, ZNF282, HSP90B1, UBR5, JARID2, GABRG3, ST6GAL1, CNOT6L, STXBP5, ZBTB20, DPEP2, MAP3K20, SELENOI, SLC25A33, POLR1A, EIF4A1, DCAF1, ZBTB43, SPPL3, GAN, UBE3C,
MYO9B, MARK4, WDR70, CCS, DNPEP, TAC4, UQCRH, AGO1, RUNX1, MTPN, DYNC1LI1, DYNC2I1, EDARADD, JUP, LARS2, HPS5, UBXN4, MDN1, CMTM4, CSDE1, ZNF800, TEAD1, CEP170, PRKN, RPL30,
TAF12, UBR4, TRPS1, NIPBL, TMEM230, HDAC1, USP34, CBFA2T3, TPP2, MLEC, PSPC1, MORF4L2, GNB1, PRELID2, MAN1A2, COP1, TTC17, RAB1A, PAPSS1, DNAJC1, DIDO1, IBTK, FTL, HNRNPR, EEF1D,
PITRM1, DDX18, ZC3HAV1, FRYL, DOCK8, S100PBP, AIG1, NUP160, NEBL, AKAP9, WRN, OCIAD1, GOLGA3, VPS13D, NGLY1, PPA2, CAMSAP1, UBE2H, NDUFA10, NKTR, ATXN10, COG5, MLXIP, PSME4, ATL3,
ZRANB2, GDA, STIP1, PTP4A2, CCDC91, PIK3CA, TRAPPC10, KATNA1, GPATCH4, PTPN12, PCSK7, TMEM181, ARID4B, SPC25, TLN1, TRAK1, TMEM165, TRPC4AP, PLCB1, CCDC88A, MMS19, CCNC, DGCR2, YES1, REV3L,
TOP2B, VTI1A, SRRM1, UBE2E1, ZNF518A, CNTNAP2, MAPK1, SINHCAF, MON2, UVRAG, PDE8A, STRN3, EIF1, ANXA11, ELF2, HIBCH, RHOA, RICTOR, EIF4G3, APLP2, RAB6A, NFIA, AK2, DDX5, GNGT1,
TTLL10, G3BP2, UBE2R2, FAF1, DHX15, TADA3, RPS29, KANSL1, ATXN2, SLC25A21, HP1BP3, SENP6, TTC7B, GAPVD1, ASXL2, NFYC, CRK, ASPM, DCP2, COPA, FER, ZSCAN5A, GOLGB1, FNBP1, PTPRJ,
PPP1R15B, XPO1, TMEM41B, PPP6R3, ANXA7, DYNC1LI2, CERS6, RNF216, MMAB, SFPQ, ARHGEF2, PI4KA, PLIN4, ZNF292, NBR1, GNPDA1, TTC3, TAF1, HSP90AB1, RPS6KC1, SUSD1, ESYT2, ANK1, LRBA, PHC3,
CFDP1, ZC3H4, TPX2, HECTD4, LYPLA1, CERT1, MOB1B, R3HDM1, ANO10, COMMD10, EIF3M, USO1, MRE11, PDZD8, IGF2BP2, HMGCS1, DOT1L, SCN9A, SF3A3, MED12, BAZ2B, RABGAP1L, RPLP2, SF3B1, CSNK1A1,
PLEKHM2, DAXX, GTF2E2, SMCHD1, KMT2E, RCC1, HIC2, NAA15, RANBP9, MBD5, PTBP3, KIF13A, SHLD2, SPTLC2, FBXL20, ANKRD28, CREB3L2, RBMX, CRKL, KDM6A, SDHB, SLC44A2, PKN3, PIGK
